# Evolving Spindlin1 Molecule Microarrays GSE92547 2

Organism: Homo sapiens
Source: Enrichr library RNAseq Automatic GEO Signatures Human
Set type: genes differentially expressed between conditions of a GEO RNA-seq study

Up-regulated or higher (250):
ASPM, DKC1, CCT2, IMPDH2, CENPU, H4C2, H2AC11, TTK, RPL8, CCNB2, FGFR2, CTSC, KIF20B, DLGAP5, CCNB1, MKI67, TRIM59, ENO1, PTTG1, CDCA2, SSRP1, KIF2C, NUSAP1, H4C14, VCL,
RCCD1, NSD2, ASF1B, CDC7, NCAPD2, TK1, DDX11, HPRT1, PRC1, H1-4, MCM7, GPI, SLC30A1, SHCBP1, TRIB2, SKA1, AFAP1L1, S1PR1, INCENP, MCM6, MMS22L, H2AZ1, CENPN, AURKB, TPI1,
F3, PNN, CDK2, CENPF, PTMA, SMC4, NUCLEOLIN, H2BC17, CDT1, DNAJC9, PDK1, H2AC13, KIF23, CTNNAL1, CDC25B, NCAPD3, AURKA, UBASH3B, LTBP2, TOP2A, CDCA5, CENPE, MCM5, H1-5, GFOD1,
PHF19, KNSTRN, IPO5, RECQL4, RNASEH2A, CDC20, AK4, UNG, FDFT1, E2F2, DTL, GTSE1, ARHGAP11A, NUP205, MIF, POLE, BARD1, TACC3, SMS, ACAT2, RPL35, H3C1, KIF20A, FAM111B, FANCA,
NCAPG2, KRT18, NUF2, RPL12, PSIP1, CENPI, H3C2, MCM3, RPL11, STMN1, NDC1, FOXM1, SCD, RPS8, DUSP5, RCC1, HNRNPH1, CEP55, TMEM97, MALL, BNIP3, SPAG5, PNP, TICRR, RPS3,
H2AC18, NR2F1, NFIB, KIF18B, HMGB2, HMGB1, H2AC12, ENO2, TYMS, ARHGAP33, SERTAD4, CAVIN2, CH17-64J14.4, CKAP2, KIF11, CDK1, TMPO, MCM10, PGK1, PKMYT1, SGO1, BLM, CSE1L, DNMT1, WDR62,
ORC1, H3C14, HSPD1, FLOT1, IDH1, SOX9, H4C11, KIF18A, KIFC1, RPS6, DKK1, NCAPG, KPNA2, SRSF1, LDLR, SHMT1, RPS17, KIF14, RPL7, ITPRID2, LMO7, MYBL2, RRM1, GAPDH, H3C15,
HMGA2, STIP1, CCNA2, ANXA2, LBR, DNA2, TPX2, LDHB, PPP1CC, HNRNPA2B1, DDAH1, TUBB6, CENPA, BUB1B, BIRC5, PIMREG, LMNB1, E2F7, SRSF3, VIM, FASN, MCM4, HMMR, FEN1, CDCA8,
BUB1, TROAP, PLK1, ATAD2, H2AC16, CLSPN, GMNN, H2BC11, RPS24, CAV1, H3C13, BRIP1, CPA4, KIF4A, CDCA3, YOD1, PAICS, MYO10, IQGAP3, UHRF1, PLK4, EFHD2, CIT, KNL1, RGS4,
ERO1A, FANCI, NT5DC3, H4C3, ZWINT, NCAPH, FADS2, SPC24, DEPDC1, ANLN, CCNF, RAN, ADGRG6, TNFRSF10D, RRM2, PLEKHA6, MCM2, ALDOA, EZR, PRR11, DHFR, LDHA, PDE1C, YBX1, HK2

Down-regulated or lower (250):
IFITM1, ADCY9, DTX3L, PARP14, TSPAN13, IL6, HIVEP1, SLFN5, ERAP1, C1R, HECW2, IL32, TIPARP, MX1, ITM2B, PLA2G4A, HELZ2, SUSD6, TNC, AHR, CCL2, IFIT3, CDKN2B, IGSF3, ZC3H12A,
C3, CLCN7, TNFRSF9, IFI44L, ZBTB20, PTPRS, DNAH17, DOK7, IRF7, COL4A5, BMP1, AHRR, KIT, FBN1, CLDN1, GRN, SHANK2, GRIN2A, RCN3, CRMP1, MYH9, HLA-A, LRRC7, PYCR1, UBD,
PTHLH, HLA-E, IFNGR2, AKR1B1, PTGFRN, COPA, DUSP10, B3GALNT2, USP18, MANBA, PTGIS, OLFML2B, ABCG2, COL18A1, DGKI, TNFAIP3, TAPBP, UBE2L6, SHROOM2, DDX60L, GBP1, NGFR, PISD, ANK3, GSDME,
LPXN, MELTF, CLDND1, TMEM265, C1S, EVC, TFPI2, SSTR2, ADGRB2, CXCL1, VDR, QPCT, SALL1, ABTB2, TNIP1, TYMP, MEGF6, NR3C2, UBA7, LY6E, PTGER4, COL16A1, TRIM58, TPRA1, CPZ,
C1QTNF1, MAGED1, ARSD, INHBA, CFLAR, MMP2, SSH1, PDLIM4, PSG5, RIGI, SHFL, COL1A1, CYP24A1, FAM167A, RIPK4, ULBP2, HSPG2, SPOCK1, CPNE7, TMPRSS2, TPCN1, ECE1, GREM1, SELENOM, FRMD6,
IFI27, GNG4, FAM107B, GBA1, ICAM1, SDC4, CXCL8, CALD1, TRANK1, TNFSF10, CADM1, PRKCA, WSCD1, CEMIP, HERC6, GPRC5B, LGALS3BP, SEMA3A, CRISPLD2, PLA2G4C, NFKB1, LRRN3, BEND7, LRP1, IFI35,
TAP1, P4HA2, RASSF4, IFI6, IRAK2, CTSS, ATP13A3, SLC4A4, RELB, IL1A, SAMD4A, SHISA2, OAF, SHISA9, TMEM132A, AGRN, LAMB2, SLC15A3, FNDC3B, DUXAP9, SPARC, CHPF, RRAD, MX2, STAT1,
SLC7A2, HLA-B, SAMD9L, OAS1, PAPPA, SECTM1, MTSS1, CTSD, ITGA11, TMEM44, ZNFX1, HLA-C, PARD3B, ARHGEF40, TRAF1, CSF1, TMOD1, FTL, TMEM178B, SLC23A2, CSF2, APOL6, ADAMTS5, CHRNA1, KIAA1217,
PIEZO2, ITGA1, ALDH1A3, TMCC3, FN1, CD109, IDUA, SMAD3, SOD2, AGPAT4, FUCA1, CDKN1C, ARF4, RP11-465B22.3, MDK, OAS2, BMF, TLR2, LUM, CYTH1, ASAH1, FLG, FKBP10, BTN3A2, NDST1,
PTBP3, NREP, SQSTM1, ICOSLG, ARNT2, IL1B, TRIM16L, PXK, ABCC3, PAG1, OAS3, IFIT2, CDH13, CYP1B1, STC2, THBS1, SYNJ2, CH507-42P11.8, TNFAIP2, ISG15, MMP14, EML1, NCKAP5, CALU, FOXQ1

Study: GSE92547
